Organism: Homo sapiens
Source: KnockTF
Method: differential expression after knockdown or knockout of a transcription factor or cofactor; direction is not given

Most changed genes, in the source's order (500):
GCG, LDOC1, TFF1, RILPL2, CD177, NPPC, DIO3, GC, KRTAP19-2, TTR, APOF, RPL41, TMEM100, TUBA3D, TUBA3E, ARG2, MSMB, ID2, KRT19, ALB, DNALI1, FBXO2, RPL13AP3, DHRS2, SYTL2,
UGT2B17, CDKN1C, IL34, RDH10, MMD, IGFBP5, PITX1, ATP1B1, HMGCS2, CNKSR3, PPP1R14C, TP53INP1, MC1R, KRTAP10-12, SCARNA13, GSTA2, RAC1, C20orf141, GSTA5, RLN2, LPAR3, CIB2, DDC, ZNF850, AGT,
SLC2A13, BAMBI, PGM2L1, IL27, PHF7, RASD1, ITPKA, PHGR1, METRNL, WIPI1, GSTA1, GINS1, GJB1, HOXC9, OR6C76, LRRC23, ANKRD22, SLC30A4, SI, CASP4, CCNO, ARRDC3, ABAT, MYCBP2, SRP14,
KLK3, OAT, ASF1B, RNASE4, RFC3, SLC12A2, FAM114A2, VIM, CFDP1, DLL1, TMEM61, MGAT4A, ALDH2, GNB4, MND1, FKBP5, VEGFB, NNMT, DSC2, OR14A16, PGC, FGL1, GSTA3, MBD4, PLK3,
ADRA2C, RASSF3, MOS, HSD17B14, KLK2, VPS37D, PAPSS1, H3C12, CENPK, PHLDA1, FFAR2, MOXD2P, RPL14, TUBB2A, OR52B2, CDT1, GPR158, WNT4, FERMT2, FCGBP, TCF19, CDK2AP1, MEA1, MAP4K5, SYNGR3,
MNS1, CBLN2, PEG10, DGCR5, LYAR, RPS6KA3, MAB21L2, FAM111B, MBOAT2, LOH12CR2, PTGDS, LARP1, ZDHHC16, DACT3, SIGIRR, RDH5, SLED1, RP9P, DPYSL5, EGFL7, MORC3, RPL37, SUV39H1, ZNF485, RPS2,
C16orf89, RRM2, S100P, PRR22, COL9A3, MRPL11, C22orf42, MMP10, APEX2, SDR39U1, STK39, JMJD8, NPBWR1, SNORD99, PHB1, KCTD9, OPLAH, MMP11, KDM4D, SMTNL1, FEM1A, CBR3, C1orf115, VASN, TM4SF1,
SKP2, KLHL24, NOX5, CDC37L1, HECTD2, H2BC6, SLC44A4, SMPD1, SAMD14, KCNJ4, GPRIN2, SYCE2, CDC6, NAPEPLD, DHX36, CEND1, PEG3, RPS18, ZMAT2, SORT1, ANGPT2, SOX9, KCNA10, BEX1, FSD1,
EIF5A2, SUV39H2, PPT2, OPTN, SLC6A19, MKRN3, EIF4EBP1, SOX4, OR10AG1, ARHGAP19, GTF2E2, FNIP2, DOK4, CENPH, CD82, CSRP2, TMSB15A, SPC25, OSTM1, RLN1, FAM27E5, ADRB2, TFPI, MIR17HG, SLC25A29,
RNASEH2A, CHAC1, ADAMTS1, HS3ST1, RPL23AP32, LRG1, PPP1R1A, PRIM1, POLD1, EME1, TIMM8A, ASPHD2, ZFP92, ATP8B1, SEMA4A, DNAJB9, PTGER4, CCNG2, C19orf48P, WFIKKN1, VSIG10L, PHF5A, LY6E, MAST4, ERO1B,
GINS4, KCNJ14, SCN10A, PSMC3IP, KPNA5, SNORA11C, FIGLA, ATP6V1B2, KIF5B, NR2F1, FOXR1, NTF3, POLA2, FASN, SLC2A4RG, SLC1A3, SH3GL3, UBE2Q1, ITGB7, STX19, LCE3A, NR1H3, ELOVL1, HAUS4, CLDND1,
ZNF671, KLHDC8A, P2RY2, TRIM48, FBLL1, IER3, ACTA2, ARL2BP, SLC38A3, ABCG1, ADAM7, SIRT4, UGT2B28, SIPA1, TTK, CEBPD, PAG1, SLC25A28, RPA3, IFTAP, EFNA5, DBNDD2, WNK3, ZIC2, BMF,
KCNU1, FRAT2, PMM1, CNTN5, ORC1, AGPAT2, OR5B17, NUCB2, SACK1D, LEAP2, SLC33A2, WASF3, SIRT6, MAP4K2, UHMK1, BCKDHA, RFK, S100A4, FAAP24, AK4, TUBA3C, RNLS, OOEP, PABPC3, ACTL6A,
S100A11, FZD9, ACP5, FGFBP3, MIMT1, H2BC21, FLJ37201, DTL, LMLN, RELB, SNHG8, PLD1, ISG15, H4C2, RILP, CHRNA3, IMPDH2, ZNF256, CRYAB, FUT3, SCP2, CDC42EP2, BATF3, MYCBP, AOC2,
RFC2, IGSF8, NOSTRIN, PTTG3P, CLMB, CDC42EP3, KCND2, KCNN2, SPATA12, FGF21, ZNF502, ENPP4, METRN, DYRK1B, TFF3, EXOC2, CDC45, KCNS3, UGT8, ZNF816, C9orf40, CISD1, TM4SF18, DAPK2, DNAL4,
L3MBTL2, TMEM79, BOLA3, ACTR3C, CCHCR1, RANBP3L, ZNF581, PLPP2, NUDT1, TRMT61A, RDM1, SNHG7, FANCE, DERA, SPHAR, RNF182, PPIA, BIRC7, FANCI, KIF18B, CDK1, MARVELD1, ORAI2, UBTD1, INTS8,
WNT3, PCBP4, PRSS8, MBNL3, GIMAP2, FBXO5, GJB5, ZNF703, NSF, KAT2B, CKAP2L, TRAIP, ELOF1, ASRGL1, TEKT4, DRAM1, TREH, TSPYL2, GPR19, ARHGAP42, FRK, LRRC10B, IFITM2, KLHL28, PPP2R5A,
GINS3, MYO5A, ANKRD2, LY6S-AS1, ZPLD1, QSER1, ACADSB, ARL13B, CNTNAP2, RAI2, HACD3, PRSS1, RNASET2, PRUNE2, E2F1, FEN1, YPEL3, OR1B1, MAN1A1, CENPN, PCDHGB5, PRAMEF4, KLF4, TARM1, LCOR,
CCL24, DGUOK, ZNF93, ZNF470, GMPR, LHPP, KIF20A, ACYP1, NUDT16L2P, WDHD1, SECISBP2L, BCL3, MAF1, TNKS2, GLCE, KBTBD11, FNDC4, XRN1, THG1L, FOXN4, ZNF823, RPL31, RAD51AP1, ETNK2, SCIN,
KIF3A, TIMP2, RAB9BP1, HOXA6, SKA3, HECTD1, MBD3, DUT, TSPAN5, POLR1F, DDX3Y, DCAF4L1, SBNO1, ENTREP3, TMEM177, WDR53, SPINK4, ARG1, ZDHHC17, PKD1L1-AS1, OR51E1, ST6GALNAC6, H3C4, NUSAP1, ATP6AP1

Perturbed factor: YBX1 (DataSet_03_322)
